Organism: Mus musculus
Source: BioGRID ORCS
Library: CRISPRn targeted mouse library (Liu, 2020) (CRISPRn, knockout, Cas9)
Format: Pool, negative selection
Genes scored: 566
Analysis: MaGeCK
Hit criterion: Score.1 (p-Value) < 0.05 AND Score.2 (FDR) < 0.05
Study: Liu X (2020), PMID 32355287

Hits (1):
- Uchl5 (ubiquitin carboxyl-terminal esterase L5): p-Value 4.96e-06

Screen: Decreased resistance to drug in CH12F3, Hydroxyurea 25 µM
The authors combined chemical screens using 36 DNA-damaging compounds with targeted CRISPR knockout screens focused on 414 DNA repair genes in the mouse CH12F3 lymphoma cell line.
Cells: CH12F3 (Lymphoma Cell Line)
Setup: Drug Exposure, 12 Days, Hydroxyurea 25 µM
Phenotype: response to chemicals
